CPC006 HT29 6H-manumycin a-10.0
Homo sapiens, Enrichr library LINCS L1000 Chem Pert

Set type: genes differentially expressed after treatment with a drug or compound
Resource: https://clue.io/

Up-regulated or higher (33):
- HSPH1 (heat shock protein family H (Hsp110) member 1)
- EP300 (EP300 lysine acetyltransferase)
- ERLIN1 (ER lipid raft associated 1)
- B3GALT1 (beta-1,3-galactosyltransferase 1)
- MELK (maternal embryonic leucine zipper kinase)
- SH3BP5 (SH3 domain binding protein 5)
- HOMER2 (homer scaffold protein 2)
- DICER1 (dicer 1, ribonuclease III)
- MBNL1 (muscleblind like splicing regulator 1)
- BNC2 (basonuclin zinc finger protein 2)
- LYRM1 (LYR motif containing 1)
- CLN3 (CLN3 lysosomal/endosomal transmembrane protein, battenin)
- AASS (aminoadipate-semialdehyde synthase)
- RBMS1 (RNA binding motif single stranded interacting protein 1)
- HSP90B1 (heat shock protein 90 beta family member 1)
- C6orf62 (chromosome 6 open reading frame 62)
- PMM2 (phosphomannomutase 2)
- POLD4 (DNA polymerase delta 4, accessory subunit)
- PKP3 (plakophilin 3)
- CLU (clusterin)
- ALDOB (aldolase, fructose-bisphosphate B)
- ERGIC3 (ERGIC and golgi 3)
- SYNGR3 (synaptogyrin 3)
- CEP68 (centrosomal protein 68)
- BAG4 (BAG cochaperone 4)
- PTK2B (protein tyrosine kinase 2 beta)
- ENSA (endosulfine alpha)
- LOXL1 (lysyl oxidase like 1)
- ANG (angiogenin)
- FN1 (fibronectin 1)
- C11ORF48
- MIA2 (MIA SH3 domain ER export factor 2)
- CHRNA9 (cholinergic receptor nicotinic alpha 9 subunit)

Down-regulated or lower (10):
- DPT (dermatopontin)
- CPSF7 (cleavage and polyadenylation specific factor 7)
- PLEKHH3 (pleckstrin homology, MyTH4 and FERM domain containing H3)
- FBXO11 (F-box protein 11)
- SMYD3 (SET and MYND domain containing 3)
- AURKA (aurora kinase A)
- TMCO1 (transmembrane and coiled-coil domains 1)
- ADCK2 (aarF domain containing kinase 2)
- CLEC1B (C-type lectin domain family 1 member B)
- ALDOA (aldolase, fructose-bisphosphate A)
